Cell-essential genes in KYSE-270
Homo sapiens, BioGRID ORCS

Cells: KYSE-270 (Cancer Cell Line)
Setup: Timecourse, 18 Doublings
Phenotype: cell proliferation
Library: CRISPRn targeted epigenetic regulator library (Wöhrle, 2019) (CRISPRn, knockout, Cas9)
Format: Pool, negative selection
Genes scored: 179
Analysis: Robust-rank aggregation (RRA)
Hit criterion: Score.1 (RRA score) < -0.5
Study: Ehrenhöfer-Wölfer K (2019), PMID 31406271

Hits (78):
- BRD4 (bromodomain containing 4): RRA score -8.84
- SETD1B (SET domain containing 1B, histone lysine methyltransferase): RRA score -6.9
- BRD2 (bromodomain containing 2): RRA score -5.11
- GTF3C4 (general transcription factor IIIC subunit 4): RRA score -4.93
- DOT1L (DOT1 like histone lysine methyltransferase): RRA score -4.88
- SMARCA4 (SWI/SNF related BAF chromatin remodeling complex subunit ATPase 4): RRA score -4.5
- ELP3 (elongator acetyltransferase complex subunit 3): RRA score -4.43
- TTF2 (transcription termination factor 2): RRA score -4.36
- SETD1A (SET domain containing 1A, histone lysine methyltransferase): RRA score -4.28
- KDM8 (lysine demethylase 8 (putative)): RRA score -4.03
- KAT5 (lysine acetyltransferase 5): RRA score -3.96
- BRD8 (bromodomain containing 8): RRA score -3.74
- KAT2A (lysine acetyltransferase 2A): RRA score -3.73
- PRMT5 (protein arginine methyltransferase 5): RRA score -3.62
- TRIM28 (tripartite motif containing 28): RRA score -3.4
- INO80 (INO80 complex ATPase subunit): RRA score -3.39
- CHD4 (chromodomain helicase DNA binding protein 4): RRA score -3.29
- RPL9 (ribosomal protein L9): RRA score -3.23
- CDK9 (cyclin dependent kinase 9): RRA score -3.13
- EP400 (E1A binding protein p400): RRA score -2.88
- KDM1A (lysine demethylase 1A): RRA score -2.84
- KAT8 (lysine acetyltransferase 8): RRA score -2.81
- KDM4A (lysine demethylase 4A): RRA score -2.75
- RPA3 (replication protein A3): RRA score -2.63
- CDK1 (cyclin dependent kinase 1): RRA score -2.59
- BAZ1B (bromodomain adjacent to zinc finger domain 1B): RRA score -2.54
- KMT5A (lysine methyltransferase 5A): RRA score -2.51
- SETD2 (SET domain containing 2, histone lysine methyltransferase): RRA score -2.46
- PHIP (PHIP subunit of CUL4-Ring ligase complex): RRA score -2.42
- SETDB1 (SET domain bifurcated histone lysine methyltransferase 1): RRA score -2.35
- NAT10 (N-acetyltransferase 10): RRA score -2.26
- TAF1 (TATA-box binding protein associated factor 1): RRA score -2.14
- PRMT1 (protein arginine methyltransferase 1): RRA score -2.08
- HDAC1 (histone deacetylase 1): RRA score -2.01
- KDM3B (lysine demethylase 3B): RRA score -1.98
- PCNA (proliferating cell nuclear antigen): RRA score -1.92
- CARM1 (coactivator associated arginine methyltransferase 1): RRA score -1.89
- EP300 (EP300 lysine acetyltransferase): RRA score -1.89
- SRCAP (Snf2 related CREBBP activator protein): RRA score -1.86
- JMJD6 (jumonji domain containing 6, arginine demethylase and lysine hydroxylase): RRA score -1.83
- RPL23A (ribosomal protein L23a): RRA score -1.82
- KMT2D (lysine methyltransferase 2D): RRA score -1.8
- HDAC3 (histone deacetylase 3): RRA score -1.75
- CHD8 (chromodomain helicase DNA binding protein 8): RRA score -1.63
- RAD54L2 (RAD54 like 2): RRA score -1.53
- POLR2A (RNA polymerase II subunit A): RRA score -1.42
- CHD1 (chromodomain helicase DNA binding protein 1): RRA score -1.38
- SIRT6 (sirtuin 6): RRA score -1.28
- SNAP47 (synaptosome associated protein 47): RRA score -1.2
- EHMT2 (euchromatic histone lysine methyltransferase 2): RRA score -1.19
- HDAC7 (histone deacetylase 7): RRA score -1.15
- EZH1 (enhancer of zeste 1 polycomb repressive complex 2 subunit): RRA score -1.07
- SUV39H1 (SUV39H1 histone lysine methyltransferase): RRA score -1.05
- HIF1AN (hypoxia inducible factor 1 subunit alpha inhibitor): RRA score -1.02
- PRMT7 (protein arginine methyltransferase 7): RRA score -0.997
- NSD1 (nuclear receptor binding SET domain protein 1): RRA score -0.979
- ATAD2 (ATPase family AAA domain containing 2): RRA score -0.938
- SIRT4 (sirtuin 4): RRA score -0.864
- SETD7 (SET domain containing 7, histone lysine methyltransferase): RRA score -0.83
- KMT5B (lysine methyltransferase 5B): RRA score -0.814
- JMJD7 (jumonji domain containing 7): RRA score -0.786
- TET3 (tet methylcytosine dioxygenase 3): RRA score -0.745
- KMT2B (lysine methyltransferase 2B): RRA score -0.725
- PBRM1 (polybromo 1): RRA score -0.725
- PRMT2 (protein arginine methyltransferase 2): RRA score -0.722
- ZMYND8 (zinc finger MYND-type containing 8): RRA score -0.7
- KDM3A (lysine demethylase 3A): RRA score -0.687
- JARID2 (jumonji and AT-rich interaction domain containing 2): RRA score -0.684
- HDAC8 (histone deacetylase 8): RRA score -0.655
- NSD2 (nuclear receptor binding SET domain protein 2): RRA score -0.635
- ATAT1 (alpha tubulin acetyltransferase 1): RRA score -0.616
- CHD1L (chromodomain helicase DNA binding protein 1 like): RRA score -0.602
- SIRT1 (sirtuin 1): RRA score -0.586
- NCOA3 (nuclear receptor coactivator 3): RRA score -0.578
- HDAC6 (histone deacetylase 6): RRA score -0.567
- BRDT (bromodomain testis associated): RRA score -0.528
- RIOX1 (ribosomal oxygenase 1): RRA score -0.525
- BRPF3 (bromodomain and PHD finger containing 3): RRA score -0.512
